Set: BRD-A13122391_16-HYDROXYTRIPTOLIDE_T3M10_6.0_h_0.08_um
Species: Homo sapiens
Database: Harmonizome dataset LINCS L1000 CMAP Signatures of Differentially Expressed Genes for Small Molecules
Set type: small molecule perturbation
Association: gene-small molecule associations by differential expression of gene following small molecule perturbation
Measurement: gene expression by L1000 assay

Increased expression (67):
CD59, TARBP1, ARL3, SLC35A3, TSPAN4, BSG, FGFR4, LUM, TUSC3, HERC6, PAPSS2, ITM2A, ACOT7, ENO1, TMSB15A, NOSIP, RARRES2, CSRP2, STAT1, SLC26A2, TNFSF10, IFITM2, WFDC2, KLHL21, IFITM3,
GLG1, GPX3, PRKAR2B, ADAMDEC1, SNX10, COL3A1, IFIT3, FCGRT, THY1, NQO2, FZD6, DDOST, IDO1, GNG10, ISG15, SCML1, NTS, IGFBP7, CTSS, ME1, HLA-DQA1, RER1, MAOA, TMBIM6, 1060P11.3,
IFITM1, STAP2, SERPINF1, MX1, PPIE, IFIT1, MNAT1, GPNMB, EIF5A, SFRP4, IFI27, APOBEC3B, PPP2R3C, IFI6, IGFBP2, RSAD2, PDGFRL

Decreased expression (86):
KRT14, IL1R2, TFAP2A, FOSL1, RRS1, IER3, ADM, MAFF, BEX1, KLK6, PTX3, SCGB1D2, AREG, CXCL14, TCN1, IGLV2-23, CHST2, TSKU, SYNJ2, DDIT4, MYBL1, DUSP4, HBEGF, IGHD, ZFP36L2,
ADO, SPEN, NFATC3, MYC, SUV39H1, MCL1, CXCL2, HMOX1, CXCL8, TIMM9, ATP8A1, SCGB2A2, CDCA4, TSC22D2, TIPARP, DUSP5, CXCL1, MID1IP1, PLIN2, DNAJB1, SOX9, TBX3, MSANTD2, CD83, DENND2D,
RHOG, GADD45A, RPS4Y1, POU2AF1, FSCN1, IGKV4-1, DDX3Y, NET1, GALNT10, EREG, ADRB2, TFF1, STC2, PURA, NFKBIA, DLK1, PEG10, LTF, JMJD6, MAP1B, PDGFA, BCOR, PLEKHJ1, PLK1, DKK1,
CXCL3, MGLL, SLC30A1, PHLDA1, SOD2, IER5, ADORA2B, MSL2, KLF10, RGS2, CDC25A
